Gene set: Almonertinib (hydrochloride)_RKO
Species: Homo sapiens
Database: Harmonizome dataset Tahoe Therapeutics Tahoe 100M Perturbation Atlas
Description: Almonertinib (hydrochloride) perturbation in RKO cell line (Tahoe Therapeutics)
Set type: drug perturbation
Association: gene-drug perturbation associations by differential expression of gene following drug perturbation
Measurement: gene expression by RNA-seq

Increased expression (100):
RPS12, RPL35A, LAMB3, SERPINE1, RPS3, RPL12, EEF2, HSPA5, RPL37A, RPS2, FTL, PGK1, ACTG1, ITGB1, RPS8, C2CD2, RPL26, ZEB1, RPL36, TXNRD1, SHANK1, RACK1, TPT1, ARHGAP22, STC1,
RPS4X, ENO1, NPM1, RPL18, RPL34, RPL17-C18orf32, RPS17, RPS7, RPLP0, RPS27A, RPL3, JUN, PHLDA1, GLRX, MCL1, RPL23, ANGPTL4, RPLP2, LOC112694756, GARS1, SPRY4, TNFRSF10D, RPS19, SGMS2, YBX1,
HADHA, CDCP1, UAP1, B2M, EIF4G2, SFTPA2, STAT1, ENTPD7, RPL36A, CD68, CD63, SPOCD1, AKAP12, PSMD2, PFDN2, MYH9, RPL13A, ARL6IP1, RSL24D1, RPL31, RIPK2, HSPA8, YBX3, EGR1, PPP3CA,
NFKBIZ, CAPRIN2, STXBP1, RPS27, ZNF146, ZFP36L1, CAVIN1, MYO10, ARL15, PTPN1, DYNC1H1, TMF1, RPL5, DUSP6, ZNF106, TRAPPC9, HNRNPDL, PDE4D, CTTNBP2NL, REL, ZNF841, HSPA4, ADTRP, ANXA5, TRIM25

Decreased expression (100):
PABPC1, RBPJ, HDAC9, DLC1, IARS1, CALD1, DIAPH3, GAPDH, MT2A, ADAMTS6, LPP, RAB7A, PBX3, SEMA3A, TRIO, BIRC6, PTK2, RPL8, HERC4, DEK, PDIA3, KRR1, ANKRD17, SETD5, SMURF2,
ERBIN, RAP1B, PRRC2B, PCNX4, JMJD1C, MMAB, ZNF438, NF1, MON2, NABP1, FRMD6, LRPPRC, EIF4G3, ADNP, RAB3IP, COL27A1, ARHGEF28, HSPD1, ANTXR2, ZBTB20, RBM25, RAD51B, FAF1, SRRM2, IFI16,
PFN1, CUX1, ATP5F1B, SUPT3H, TBL1XR1, SLC38A2, ARIH1, SCMH1, WDR43, NUDCD1, DENND1A, SMARCC1, CCT2, FNIP1, PTBP2, BTBD9, ASH1L, ERC1, STAU2, TCERG1, SAMD4A, NSD2, HNRNPD, LDHB, HNRNPC,
FNDC3B, AGAP1, TMEM87A, BNC2, FNBP4, MAP1LC3B, LCORL, DGKI, SLC4A7, ZNF207, SETX, HMGA1, RFX7, ZNF644, CHD7, PCBP2, ASCC3, RPS15, RRBP1, MEF2A, FHIT, TAS2R14, SRPK2, BLZF1, ADIPOR2
